# ACVR1B

Organism: Homo sapiens
Source: Harmonizome dataset CM4AI KOLF21J CRISPRi Gene Perturbation Atlas
Set type: gene perturbation
Association: gene-gene perturbation associations by differential expression of gene A following perturbation of gene B
Measurement: gene expression by RNA-seq

activin A receptor, type IB. This gene encodes an activin A type IB receptor. Activins are dimeric growth and differentiation factors which belong to the transforming growth factor-beta (TGF-beta) superfamily of structurally related signaling proteins. Activins signal through a heteromeric complex of receptor serine kinases which include at least two type I and two type II receptors. This protein is a type I receptor which is essential for signaling. Mutations in this gene are associated with pituitary tumors. Alternate splicing results in multiple transcript variants.[provided by RefSeq, Jun 2010] (NCBI Entrez Gene Database, 91)

Increased expression (247):
AGTR1, DPEP2, PCDHGB3, SPDYE4, GSTM5, OR2AG1, CSTL1, PAX3, ARHGAP36, LRG1, SLC30A2, CILP, PDYN, CSRP3, TNFRSF13B, NECAB2, CARD16, CARD18, AP5S1, DUXB, SPINK6, TXNDC8, CELA3B, TNFAIP6, SUSD2,
BIRC3, SLC22A7, TLDC2, RNASE7, EBI3, NRSN1, TMEM184A, MEIG1, NFE2, OR9K2, OR6B1, SPACA3, ATP1A4, GUCY2F, C1orf146, UBA7, SLC28A2, NDST4, S100A5, GNRH2, CRYGN, SLC39A12, MYO1A, APOA1, TEX53,
TMEM271, TLE7, TMOD4, YPEL4, TRPC7, SIM1, FAM90A12, FIMP1, TBC1D3L, SLC2A2, DNAAF8, BNIP5, LITAFD, ANKRD42-DT, CSP2, DEFB109B, PRRT1B, SRARP, RAMACL, H4C12, TRIM75, CFAP157, TMPRSS3, ADRB3, GC,
RASAL3, CFAP45, CATSPER3, LIX1, CKM, GOLGA6L4, OAS3, CDX1, DDX47, HHEX, CCR4, UTS2, GATA1, PRDM7, TUBA4B, CNTN6, WDR93, PCDHGC3, GPR85, GPR83, C6, ALG10B, CD2, RGS13, CBX8,
TRIM50, CGB7, ODF4, SSUH2, MS4A7, PMP2, OR9Q1, GBA3, CYBB, KISS1, PRSS54, DNAJC22, SLC24A5, SUN3, ACKR2, UNCX, SPATA3, FNDC1, SLC13A2, DNAH12, NXNL1, CSTA, CST1, EFCAB3, TCEA3,
MR1, TNR, KLHL6, HHLA2, CH25H, CTAGE4, RSAD2, DNAJC12, LRRC46, GOLGA6A, C8G, SLC4A1, MMP1, PSMA8, ZNF835, BPIFC, TGM2, FCER1G, GALNTL5, PPP1R3A, GSDMA, PFAS, ITGAL, BANF2, OXER1,
GGN, BCL2A1, KIF19, ICAM2, IRX1, C10orf90, SLC17A1, GSC2, OR56B4, PDCD1LG2, SIGLEC11, B4GALNT1, GCM2, NT5C1B, GCGR, CYP2D6, DRC1, SYTL4, KCNH3, FAIM2, KCNH4, TRPM2, APOA5, MTTP, AZU1,
AOPEP, TMPRSS4, TRIB3, CACFD1, DYNLT3, TCP11L2, CNP, SLU7, CACNB2, HARS1, PUM3, LATS1, ZC3H13, GPAT4, MON2, HES2, RANBP9, CYYR1, KIAA0408, CTF1, EYA1, WSCD1, GRIN1, FGFR4, UNC5C,
PARD6G, ATP6V0A1, STUM, FGF11, EIF2B3, OVGP1, TLR5, RSPH10B2, FKBP6, GPHA2, TNFRSF13C, GCKR, CYP3A43, KATNAL2, MAP3K6, MIXL1, PLCXD3, DCTPP1, KBTBD11, FKBPL, PEA15, FDPS, CD2BP2, SYTL3, AP2A1,
ZNF114, BOC, C20orf203, IGFBP5, LIMK1, SMARCAL1, LARGE1, SRF, BCORL1, SPDYE18, COMMD6, C8orf58, A2ML1, SLMAP, ANAPC11, WNT3, ZNF365, RPS27L, HYCC2, FBXW9, ZBTB6, SMAGP

Decreased expression (131):
NGF GDF5 TTC21A OSBPL7 CMYA5 ZMYM6 SH2D4B NOMO2 GNRH1 INO80B EME2 TNN OR2A5 CLDN34 ACTL8 SPTBN5 KCNK13 OR2B6 MST1R SLC22A4 TRAM1L1 FGF16 CYP26A1 FOXJ1 PSORS1C1
GPR22 OR10A2 GAPDHS MAP1A ENTPD3 SERPINA5 COX8C SAMD5 SPEF1 FLRT3 PLA2G2C ADPRHL1 FYB2 GABRR1 PTGIR TIGD3 KLF1 LRRC73 HAPLN2 PABPC1L2B CEBPD DXO PCDHGA6 GON7 GALNTL6
DGKZ CYP3A5 PITPNB FSTL5 IDI1 POLR3B TENM1 PRSS12 CRACR2B ITGA4 PKMYT1 SYN3 LOC124904542 C10orf95 UQCRB SLC26A8 SCN2A TPGS1 AGGF1 KIF26A HMGN1 RPIA C19orf18 ATP10D RAB28
QRICH2 ZNF221 PLEKHM3 NGFR ZBTB7A MEN1 CAMKMT AIF1L ZNF296 PDK3 ETF1 ZRANB1 AIFM2 PHYHD1 MTFR1 EFCAB8 NRXN3 CLTC MCAT NEK11 NMNAT3 NCAPH2 MRPS14 ABHD15 RGPD8
GPX2 FBP1 LRRIQ1 NR2E3 MX1 ERMARD SGSM3 SCML2 POLRMT TMEM167A MYL12B ANKRD13A PSENEN ANKRD13B MMRN2 STAC2 GTF2I BRD7 OAT RPS20 CPNE1 RBP5 RHPN2 PALM2AKAP2 LMF2
MRPL49 IL12RB2 AMY2B CYP46A1 CACNB3 UBE2Q1
